CPC009 MCF7 6H-BRD-K18724229-10.0
Homo sapiens, Enrichr library LINCS L1000 Chem Pert

Set type: genes differentially expressed after treatment with a drug or compound
Resource: https://clue.io/

Up-regulated or higher (115):
ACSBG1, ACTB, ADAP2, AICDA, AMDHD2, APOA1, APOBEC3A, APOBEC3B, APOC4, APOE, APPBP2, ARG2, ARL4A, ASGR2, ATP2A3, ATP2B3, ATRX, BCL6, BHLHE40, BTD, C2CD2L, CAMK2G, CASC3, CASP6, CBX3,
CCDC30, CDC40, CDC6, CEP63, CHML, COG5, COL2A1, COMMD8, COPS8, CSF2RA, CTC1, CWC25, CYP1A2, CYP2A7, DAPK1, DCTD, DDAH1, DDB2, DNAH3, DOCK10, DOCK9, ECH1, ELAVL2, ELP4, ENC1,
ENDOU, ETHE1, FOSL2, FOXC2, FRS2, GNL3L, GPER1, GYPA, H2BC5, HAB1, HIC2, HTR5A, IFT122, ITCH, ITFG1, ITGA4, ITGB1BP1, IVD, JPT2, KCNMA1, KDELR3, KDM6A, KIR3DL1, KRT5, LAMP2,
MAT2A, MCTP1, MFNG, MYC, NCOA3, NOSIP, NOTCH1, NRL, NUDT21, PLAAT2, PLCB3, PLEKHH3, PLEKHM1, PLXDC1, PRAMEF11, PROM1, PRPF18, PRR14, RAB3GAP2, RFC5, RIPOR1, SH3BP5, SMYD3, SPDL1, STXBP1,
TAFAZZIN, TBC1D1, TBC1D9B, TBX10, TEAD3, TLCD3A, UBQLN2, VIPAS39, WASHC4, WASHC5, ZNF329, ZNF407, ZNF451, ZNF821, ZWINT

Down-regulated or lower (102):
- SOS2 (SOS Ras/Rho guanine nucleotide exchange factor 2)
- MNAT1 (MNAT1 component of CDK activating kinase)
- EGFR (epidermal growth factor receptor)
- RFX5 (regulatory factor X5)
- ERVMER34-1 (endogenous retrovirus group MER34 member 1, envelope)
- NRIP3 (nuclear receptor interacting protein 3)
- YWHAB (tyrosine 3-monooxygenase/tryptophan 5-monooxygenase activation protein beta)
- BEX4 (brain expressed X-linked 4)
- EPB41L3 (erythrocyte membrane protein band 4.1 like 3)
- FOLR2 (folate receptor beta)
- CLDN7 (claudin 7)
- CD7 (CD7 molecule)
- NSD2 (nuclear receptor binding SET domain protein 2)
- DPF2 (double PHD fingers 2)
- GAL (galanin and GMAP prepropeptide)
- NRAS (NRAS proto-oncogene, GTPase)
- ACTL7A (actin like 7A)
- SLC19A4P (solute carrier family 19 member 4, pseudogene)
- EXO5 (exonuclease 5)
- CETN3 (centrin 3)
- CDX1 (caudal type homeobox 1)
- CCNB2 (cyclin B2)
- ZYX (zyxin)
- HOXA10 (homeobox A10)
- CHL1 (cell adhesion molecule L1 like)
- DHX9 (DExH-box helicase 9)
- ARHGDIA (Rho GDP dissociation inhibitor alpha)
- BABAM2 (BRISC and BRCA1 A complex member 2)
- CYSLTR2 (cysteinyl leukotriene receptor 2)
- IGFBP1 (insulin like growth factor binding protein 1)
- ARHGAP25 (Rho GTPase activating protein 25)
- GTF3C3 (general transcription factor IIIC subunit 3)
- ACAA1 (acetyl-CoA acyltransferase 1)
- CA2 (carbonic anhydrase 2)
- CEP85 (centrosomal protein 85)
- GRB10 (growth factor receptor bound protein 10)
- DICER1 (dicer 1, ribonuclease III)
- TRAPPC6A (trafficking protein particle complex subunit 6A)
- AFF1 (ALF transcription elongation factor 1)
- ZNF783 (zinc finger protein 783)
- ADGRG1 (adhesion G protein-coupled receptor G1)
- USP6NL (USP6 N-terminal like)
- GPR37L1 (G protein-coupled receptor 37 like 1)
- RETREG2 (reticulophagy regulator family member 2)
- ZNHIT2 (zinc finger HIT-type containing 2)
- CMKLR1 (chemerin chemokine-like receptor 1)
- ATXN7L1 (ataxin 7 like 1)
- BTBD8 (BTB domain containing 8)
- GCG (glucagon)
- EHD1 (EH domain containing 1)
- DVL2 (dishevelled segment polarity protein 2)
- NUSAP1 (nucleolar and spindle associated protein 1)
- ZSCAN12 (zinc finger and SCAN domain containing 12)
- XPNPEP2 (X-prolyl aminopeptidase 2)
- ERAP1 (endoplasmic reticulum aminopeptidase 1)
- APC (APC regulator of Wnt signaling pathway)
- BBX (BBX high mobility group box domain containing)
- CENPC (centromere protein C)
- ATG2B (autophagy related 2B)
- TSPAN3 (tetraspanin 3)
- CREBBP (CREB binding lysine acetyltransferase)
- ACVRL1 (activin A receptor like type 1)
- BBS7 (Bardet-Biedl syndrome 7)
- ZNHIT6 (zinc finger HIT-type containing 6)
- CEP68 (centrosomal protein 68)
- ZSCAN16 (zinc finger and SCAN domain containing 16)
- BCL10 (BCL10 immune signaling adaptor)
- ATP2A3 (ATPase sarcoplasmic/endoplasmic reticulum Ca2+ transporting 3)
- TCFL5 (transcription factor like 5)
- KRT8P12 (keratin 8 pseudogene 12)
- APOOL (apolipoprotein O like)
- DUSP10 (dual specificity phosphatase 10)
- STAT5B (signal transducer and activator of transcription 5B)
- FAM50A (family with sequence similarity 50 member A)
- EML3 (EMAP like 3)
- EIF1AX (eukaryotic translation initiation factor 1A X-linked)
- SSBP2 (single stranded DNA binding protein 2)
- CYLC1 (cylicin 1)
- ATP6V0E1 (ATPase H+ transporting V0 subunit e1)
- HFE (homeostatic iron regulator)
- CD3G (CD3 gamma subunit of T-cell receptor complex)
- DUSP3 (dual specificity phosphatase 3)
- HDC (histidine decarboxylase)
- DNM3 (dynamin 3)
- PLA2G15 (phospholipase A2 group XV)
- GPR161 (G protein-coupled receptor 161)
- AP3S2 (adaptor related protein complex 3 subunit sigma 2)
- NPRL3 (NPR3 like, GATOR1 complex subunit)
- HAND2 (heart and neural crest derivatives expressed 2)
- SMNDC1 (survival motor neuron domain containing 1)
- RGS10 (regulator of G protein signaling 10)
- HADHA (hydroxyacyl-CoA dehydrogenase trifunctional multienzyme complex subunit alpha)
- CASP1 (caspase 1)
- DNASE2 (deoxyribonuclease 2, lysosomal)
- ADCY2 (adenylate cyclase 2)
- KIF14 (kinesin family member 14)
- ZZEF1 (zinc finger ZZ-type and EF-hand domain containing 1)
- SH2D3A (SH2 domain containing 3A)
- IPO13 (importin 13)
- ALDOC (aldolase, fructose-bisphosphate C)
- USP14 (ubiquitin specific peptidase 14)
- HEG1 (heart development protein with EGF like domains 1)
